BRD-K10846167_N-((1H-naphtho[2,3-d]imidazol-2-yl)methyl)-2-morpholino-9-(thiophen-3-yl)-9H-purin-6-amine_A549_6.0_h_10.0_um
Homo sapiens, Harmonizome dataset LINCS L1000 CMAP Signatures of Differentially Expressed Genes for Small Molecules

Set type: small molecule perturbation
Association: gene-small molecule associations by differential expression of gene following small molecule perturbation
Measurement: gene expression by L1000 assay

Increased expression (112):
1060P11.3, ADA2, ADIRF, AEBP1, ALOX5AP, APLP2, APOC1, ARG2, BGN, BLNK, BTG2, CAV1, CAV2, CAVIN1, CCL2, CCL20, CD14, CD177, CD47, CD9, CFB, CHI3L1, CLDN3, CLEC2B, COBLL1,
COL1A2, COL3A1, COL8A2, COLEC12, CTSB, CYP4B1, DCN, DEPP1, DHCR24, DKK3, DPYD, DPYSL3, EFEMP1, EFNA1, EGFL6, EGR1, EMP1, EPAS1, FILIP1L, FLNA, FLOT1, FLT1, GASK1B, GPC4, GPM6A,
H2BC5, HES1, HLA-DQA1, HLA-DQB1, HOXB2, HPSE, HSPG2, IER3, IFITM1, IFITM2, IFITM3, IFT57, IGFBP2, IGFBP6, JCAD, L1CAM, LAPTM5, LGALS3BP, LPAR6, LTA4H, MAOB, MDFIC, MT1M, NDRG1, NEFH,
NMU, NR2F1, ORM1, PCMTD2, PCP4, PDLIM1, PRKAR2B, PSPH, PXDN, RAPGEF5, RARRES2, RCAN2, RGS1, S100A7, S100A8, S100A9, SCG2, SCNN1A, SERPINF1, SFTPA2, SFTPB, SNX10, ST14, STEAP1, STS,
TBC1D9B, TMSB15A, TNFSF10, TNNC1, TPM2, TPSAB1, TPSB2, VSIG4, VTCN1, WASF1, WLS, ZNF589

Decreased expression (117):
- CDCA4 (cell division cycle associated 4)
- EEIG1 (estrogen-induced osteoclastogenesis regulator 1)
- USP1 (ubiquitin specific peptidase 1)
- EXOSC4 (exosome component 4)
- FOSL1 (FOS like 1, AP-1 transcription factor subunit)
- N4BP2L2 (NEDD4 binding protein 2 like 2)
- TNPO1 (transportin 1)
- SFRP1 (secreted frizzled related protein 1)
- ARID4B (AT-rich interaction domain 4B)
- GARRE1 (granule associated Rac and RHOG effector 1)
- PLK1 (polo like kinase 1)
- HSPH1 (heat shock protein family H (Hsp110) member 1)
- ISG20L2 (interferon stimulated exonuclease gene 20 like 2)
- ZCCHC8 (zinc finger CCHC-type containing 8)
- IMP3 (IMP U3 small nucleolar ribonucleoprotein 3)
- CRY1 (cryptochrome circadian regulator 1)
- KAT6A (lysine acetyltransferase 6A)
- DNAJB1 (DnaJ heat shock protein family (Hsp40) member B1)
- TLE1 (TLE family member 1, transcriptional corepressor)
- SCGB2A2 (secretoglobin family 2A member 2)
- DUSP4 (dual specificity phosphatase 4)
- VPS37B (VPS37B subunit of ESCRT-I)
- NRIP1 (nuclear receptor interacting protein 1)
- CDC25A (cell division cycle 25A)
- DKK1 (dickkopf Wnt signaling pathway inhibitor 1)
- IGFBP4 (insulin like growth factor binding protein 4)
- CCNF (cyclin F)
- DDX10 (DEAD-box helicase 10)
- RUNX3 (RUNX family transcription factor 3)
- RRS1 (regulator of ribosome synthesis 1)
- NFE2L2 (NFE2 like bZIP transcription factor 2)
- WDR43 (WD repeat domain 43)
- RAD9A (RAD9 checkpoint clamp component A)
- MTF2 (metal response element binding transcription factor 2)
- TBP (TATA-box binding protein)
- TMEM11 (transmembrane protein 11)
- TSC22D2 (TSC22 domain family member 2)
- SRGN (serglycin)
- DYRK1A (dual specificity tyrosine phosphorylation regulated kinase 1A)
- PDGFA (platelet derived growth factor subunit A)
- SPRY2 (sprouty RTK signaling antagonist 2)
- NXT1 (nuclear transport factor 2 like export factor 1)
- BEX3 (brain expressed X-linked 3)
- SLC7A1 (solute carrier family 7 member 1)
- CEP350 (centrosomal protein 350)
- MAPKAPK5 (MAPK activated protein kinase 5)
- JADE2 (jade family PHD finger 2)
- PIK3R1 (phosphoinositide-3-kinase regulatory subunit 1)
- MAP2K3 (mitogen-activated protein kinase kinase 3)
- SLC20A1 (solute carrier family 20 member 1)
- PATZ1 (POZ/BTB and AT hook containing zinc finger 1)
- BAG3 (BAG cochaperone 3)
- QKI (QKI, KH domain containing RNA binding)
- MARCKS (myristoylated alanine rich protein kinase C substrate)
- CHD1 (chromodomain helicase DNA binding protein 1)
- NOP16 (NOP16 nucleolar protein)
- PNN (pinin, desmosome associated protein)
- TXLNA (taxilin alpha)
- SUV39H1 (SUV39H1 histone lysine methyltransferase)
- WEE1 (WEE1 G2 checkpoint kinase)
- HOMER1 (homer scaffold protein 1)
- MAPK6 (mitogen-activated protein kinase 6)
- SNX11 (sorting nexin 11)
- NET1 (neuroepithelial cell transforming 1)
- EED (embryonic ectoderm development)
- AUTS2 (activator of transcription and developmental regulator AUTS2)
- NGDN (neuroguidin)
- SMAD3 (SMAD family member 3)
- CBR3 (carbonyl reductase 3)
- CCNE1 (cyclin E1)
- RRP12 (ribosomal RNA processing 12 homolog)
- ZBTB38 (zinc finger and BTB domain containing 38)
- NR3C1 (nuclear receptor subfamily 3 group C member 1)
- NUP62 (nucleoporin 62)
- MGLL (monoglyceride lipase)
- CEBPA (CCAAT enhancer binding protein alpha)
- PHLDA1 (pleckstrin homology like domain family A member 1)
- NCALD (neurocalcin delta)
- TEX10 (testis expressed 10)
- HMOX1 (heme oxygenase 1)
- FBXO11 (F-box protein 11)
- FOXO3 (forkhead box O3)
- RPP38 (ribonuclease P/MRP subunit p38)
- SCAF8 (SR-related CTD associated factor 8)
- DDX21 (DExD-box helicase 21)
- SLC30A1 (solute carrier family 30 member 1)
- HMGCS1 (3-hydroxy-3-methylglutaryl-CoA synthase 1)
- GRWD1 (glutamate rich WD repeat containing 1)
- JADE1 (jade family PHD finger 1)
- TCN1 (transcobalamin 1)
- AURKA (aurora kinase A)
- TBPL1 (TATA-box binding protein like 1)
- JMJD6 (jumonji domain containing 6, arginine demethylase and lysine hydroxylase)
- CA12 (carbonic anhydrase 12)
- PPIF (peptidylprolyl isomerase F)
- BLCAP (BLCAP apoptosis inducing factor)
- BASP1 (brain abundant membrane attached signal protein 1)
- DDX28 (DEAD-box helicase 28)
- ABL1 (ABL proto-oncogene 1, non-receptor tyrosine kinase)
- TSKU (tsukushi, small leucine rich proteoglycan)
- KEAP1 (kelch like ECH associated protein 1)
- EIF5 (eukaryotic translation initiation factor 5)
- BRPF1 (bromodomain and PHD finger containing 1)
- UPK1B (uroplakin 1B)
- CHERP (calcium homeostasis endoplasmic reticulum protein)
- TASOR2 (transcription activation suppressor family member 2)
- MAP3K4 (mitogen-activated protein kinase kinase kinase 4)
- AQP3 (aquaporin 3 (Gill blood group))
- TIPARP (TCDD inducible poly(ADP-ribose) polymerase)
- ARL4A (ARF like GTPase 4A)
- KLF4 (KLF transcription factor 4)
- ADO (2-aminoethanethiol dioxygenase)
- SACS (sacsin molecular chaperone)
- TIMM9 (translocase of inner mitochondrial membrane 9)
- DEFB1 (defensin beta 1)
- SETD5 (SET domain containing 5)
- DYRK2 (dual specificity tyrosine phosphorylation regulated kinase 2)
